# LSM3

Organism: Homo sapiens
Source: CM4AI KOLF21J CRISPRi Gene Perturbation Atlas, Harmonizome

Up-regulated genes (397):
CLIP4 ZNF597 MROH8 FRRS1L NUTM1 INPP5J DUSP18 LRP2BP ACSS1 VWA5B1 TLE4 PROB1 ABCC3 ARHGAP30 NPC2 DOK3 APOA1 ADAM21 C4orf51 MAP3K15 SHISA4 EFCAB9 IFI6 CCN5 BOLA3
DYSF FAR1 GZMM PCDHB13 DGAT1 EPX SPNS1 BAALC IGFBP3 DECR2 GFRA1 TMCO6 PDK2 OR2F1 TBC1D22A HHIPL1 COL6A6 CACNB3 ALOX15B FAM162B ZNF829 ZNF732 C1orf53 PKNOX2 ABCC6
HIGD1B S100A4 EFCAB5 PIGC CLEC2L WNT2B MT4 DRC10 APOB MTERF1 CASP10 CYP2C8 PPEF1 CXCL13 SPATA45 MSMP RNF217 LMO1 CYP2F1 LHX6 DBF4 NTF4 GLDN AGMO PKIG
STK31 CDK15 ZNF773 OPRK1 ASNS KCNH8 LRRC66 KCTD21 APBA1 PCDHGB7 ZNF543 BCL6B LRRN4CL WFDC8 LEFTY1 MLC1 DBNDD2 STPG4 CRYAB ADAMTS18 BTBD18 NBPF9 AOC3 PTH2R DNALI1
TYMP CCDC71 AKAP5 FAM90A1 ATP6V0A4 PCDHB15 SPOCD1 MINDY4B PRSS50 BAG4 TERB1 SOX7 SLCO1B1 ZNF25 EPHA5 WRNIP1 DNAAF9 ZBTB33 HRC BCL2L10 CHAD RPS26 CLDN18 DPPA5 PWWP3B
KCNAB2 C17orf113 MFF SPATA25 DPF3 LGALS2 A1CF FAU TPBG GTF2IRD2 OR52E4 COL6A3 NR4A2 SLC43A2 AHRR DQX1 LRP2 GPNMB TMEM121B CDHR2 IL17REL IFT25 PDXDC1 OXCT2 LTB
GALR1 IKBKB RP1L1 ABTB1 HSCB HSPA5 GRID1 CHRM4 MLYCD BEND6 PLAC9 PDYN CIMIP5 CLPSL2 SPHK1 BEND2 AGFG2 CD300A ATG4A C5AR2 TEC C10orf95 ISG20L2 SSTR2 IGF1
LMLN FGF22 HLA-G NEURL1B KCTD13 TWIST2 CDK3 PIP5KL1 PPP2R3C YBX2 GLRA1 ATP6V1G2 DCAF12L1 PHACTR3 ADM ALDH3A1 ERAP1 CIMAP3 TMC8 FRMD1 FANCD2 POT1 ZNF70 ADPRM APBA2
CLCNKB BSN SHC4 NUDCD2 TEKTIP1 DNAH7 COL7A1 PNMA8B PLLP IGSF23 PLAGL1 TEX11 MAGIX FBRS CNKSR1 ATP6V0E2 HPS6 TOMM40L SHISAL2A RPGRIP1 MYO1H TOX2 ASIC4 PF4 C7orf57
FES PALLD GRHL3 PREX1 PYGO1 ADAP1 SAPCD1 ARK2N PCDHA1 MESP1 KRT7 USP19 RBMS3 GLRA3 BHLHE41 NGFR MRO QPCTL ADCY9 ADAMTS1 CCDC62 CDH11 SERPINI2 CILP2 ZNF177
SIGMAR1 PSMC5 CCDC74A EIF4A1 ARHGEF3 SPACDR TBC1D28 RIT2 UNC5C P2RX5 ADGRL2 WDR64 NANOGP8 PRB3 THAP7 IFI27 SLC25A41 ADRA1D OOSP3 MLANA COL16A1 IL32 TEX29 C3 PRKCD
ADAM20 CRACDL GPR78 PADI3 PHETA1 GLYCTK CACNA1H LDLRAD4 ESR1 ECE2 NME8 FCER1G BCAN DRC9 LIF LOC102723564 KCND1 CNDP1 PDIA2 PRR14 H3C10 HGF HELZ2 DDX60 SLC26A8
PRDM14 ZNF442 SLC7A14 CCDC60 MS4A12 TRPC6 STPG1 PPP1R27 SH2D4B ZNF841 TMEM236 SPATS2L CHRM2 TNMD CCDC194 MRAS FAM81B B3GALNT1 ZNF688 B9D2 HSF5 SEC14L4 INSC BLOC1S3 MC1R
INPP5D RIPK4 FUT1 OVGP1 MUC4 HYKK LOC124906010 PSD4 FSIP1 SLC5A4 SLC47A2 CALCA FANCD2OS RGS20 RUNDC3B VSX1 PARP16 SOST DSG3 MICAL2 COLEC11 BCAS1 SLC8A3 MARCOL CHRNB3
RPS16 VENTX MAFA ARSA ABI3 PLAC8L1 HES4 GDF5 SGCZ TTPAL GOLT1B SEPTIN2 OR52A5 MYOCD SLC7A6OS NPIPB2 PITPNM1 SLN STUM PEX11B HDAC8 TM4SF18 PTPRH FOXO4 DLX4
TAX1BP3 GLIS1 CACNA2D4 TNFSF13 CPED1 ZCRB1 RHCE GHRHR CHRNA10 LYL1 ARL9 DGUOK RPS9 NPY1R KLHDC8B PDZD7 PCDHA6 FBXO40 BEST2 FAM86B1 CCDC183 BMP4
